Organism: Homo sapiens
Source: Enrichr library L1000 Kinase and GPCR Perturbations
Set type: genes differentially expressed after knockdown, knockout, mutation or overexpression of the named gene
Resource: https://clue.io/

Up-regulated or higher (300):
A4GNT, ADAM18, ADAM22, ADGRE1, ADGRG3, ADTRP, AGGF1, AGO4, AKAP17A, AKAP5, AKIRIN2-AS1, ANKRD26, AP2S1, AP4M1, APOL2, ARB2A, ARL15, ATAT1, BACE1, BICRA, BLM, BMP3, BRAF, BRCA1, BTAF1,
BTN2A2, C22orf46P, CACNA2D1, CACNG2, CADPS, CASP5, CAV3, CBX8, CCDC51, CCL24, CCNJL, CD163, CD5, CDC7, CDH8, CEACAM3, CELF1, CENPC, CEP152, CES3, CGGBP1, CLCN4, CLDN17, CLP1, CNNM2,
CNOT4, CNOT6, CNTRL, COPS4, COQ3, COQ8B, CORO2A, CST2, CUL7, CXCR2, CXCR3, CYP2B6, CYP2C9, CYP2F1, CYSLTR2, CYTH2, DAPK2, DDR1-DT, DHX34, DHX9, DKK2, DLG4, DLGAP2, DLST, DOK2,
DRG2, DSCR4, DUS2, EDA, EEF2KMT, EFS, EGR1, EIF4A2, ELAC1, ELOA2, ENPP1, ENTREP2, EPOR, EPX, ERG, ERN2, ETFA, EXO5, EXOC7, F10, FAIM2, FGF20, FUT2, FUZ, GAD2,
GALNS, GAS7, GATB, GATD3, GFI1, GIPR, GIT2, GNGT1, GOLGA1, GOLGB1, GP6, GPATCH1, GPATCH2, GRK1, GSTCD, GTF2E1, H2AC4, H2BC3, HCG4B, HCG9, HIF1AN, HIPK3, HLA-DRB4, IFNA1, IFNA14,
IFNA21, IGSF9B, ING4, IQCB1, KAT8, KATNA1, KCNB2, KCNJ4, KCNK13, KCNMB2, KCNV1, KHDC4, KLHL18, KLHL24, KPNA1, KRI1, KRT19P2, KRTAP1-1, KRTAP2-4, LYRM1, MAGOH, MAP2K5, MAPK8, MAPKAPK5-AS1, MCM10,
MCM3, MCRS1, MEP1B, MGAM, MGC2889, MRPS18B, MS4A2, MUC1, N4BP2L2-IT2, NAT8B, NDUFV2, NOD1, NOL10, NOX5, NR4A1, NUP37, NUP88, NXT1, OAS1, OLFM1, OPHN1, OPN1SW, OR1G1, ORC3, OSBPL2,
PACC1, PAK1, PARP11, PCDHA3, PCDHGB6, PDE6D, PEG3, PHACTR4, PKD2L2, PMS2P4, PNPLA2, POM121L2, PPBPP2, PPWD1, PRKAR1B, PRKD2, PRPF31, PRPS1L1, PRR3, PSME3IP1, PVT1, QTGAL, QTMAN, RAD51C, RALBP1,
RAP1GAP, RASAL2, RBP4, REPS1, REX1BD, RFPL1S, RHOH, RIBC2, RMC1, RNASEL, RNASET2, RNF103, RNF17, RNF24, RORB, RPA4, RPGRIP1, RPS24, RPS2P45, RPS3A, RPS6, RPS6KA5, RSL24D1, RSRC2, SENP5,
SERTAD2, SHH, SI, SLC25A16, SLC39A9, SLC7A8, SLC9A2, SMIM14, SMIM7, SMOX, SMR3A, SNX15, SOX18, SP140, SP2, SPATA2, SPINT1, STRN, SUGP1, SYT13, TAF9B, TAL1, TAS2R14, TECTA, TEX41,
TIMP2, TK2, TMC7, TMEM160, TMPRSS11D, TMPRSS6, TOP3A, TPX2, TRIM10, TRIM24, TSSC4, TTC12, TTLL5, TXN2, UBE2D3, UBXN1, UIMC1, USP29, USP34, VAC14, VPS9D1, WHR1, WNT16, WSCD2, XRCC2,
ZBTB6, ZC3H7B, ZCCHC14, ZCCHC4, ZDHHC17, ZFAND3, ZFP64, ZMYM1, ZNF132, ZNF14, ZNF141, ZNF202, ZNF274, ZNF287, ZNF345, ZNF394, ZNF446, ZNF471, ZNF518A, ZNF606, ZNF665, ZNF695, ZNF835, ZSWIM1, ZXDB

Down-regulated or lower (300):
AACS, ABITRAM, ADAM10, ADRA1D, AMELY, ANKRD27, ANPEP, AOC2, AOC4P, ASIC4, ASMT, ATP8B2, ATXN7L1, B9D1, BAIAP2L2, BAP1, BCAN, BCL2, BMP8B, BSPRY, BTC, BZW1, BZW2, C10orf88, CAAP1,
CACNA1B, CACNA1D, CACNG1, CALY, CASKIN2, CAV1, CBX3, CCDC40, CCN2, CD8B, CDC14B, CDKL5, CEMIP2, CEND1, CETN3, CFAP74, CGREF1, CHRD, CHRNA4, CHRNB3, CHRNE, CHUK, CLCN1, CLDN14, CLDN9,
CLSTN3, CMA1, CNKSR1, COL4A3, COQ7, CORIN, CRTAM, CRY2, CSF2, CYCS, CYFIP2, CYP51A1, DLEU2, DLL3, DNM1, DRC11, DRD3, DRD4, DTNB, E2F5, EDA2R, EEF1AKMT2, EFCAB6, EFEMP1, ELOVL1,
ELOVL2, ENDOG, EPRS1, ERC1, ESRRB, EVX1, EXTL1, EYA3, FAM110D, FAM76A, FAT1, FBXL8, FBXO24, FCGR1A, FDPS, FILIP1L, FN3K, FNDC8, FOXD3, FOXE3, FRMD4B, GABRA6, GADD45A, GAMT, GDNF,
GEM, GLA, GLYAT, GNG12, GOLIM4, GPATCH4, GPR135, GRHPR, GRIN2D, GTF2A2, H1-1, H1-6, H2AC6, H2AP, H3C7, HADHB, HAPLN1, HBEGF, HCFC1R1, HCRT, HCRTR1, HGD, HIF3A, HMGXB3, HNF1A,
HNF1B, HOXB3, HRH2, IGF1R, IGFALS, IGFBP7, IKBKE, IKZF4, IL3, IL36RN, INSL6, IPO7, IRF4, ITK, JAK3, JPH2, KANK1, KCNC2, KCNG2, KCNH1, KCNQ1DN, KCNQ4, KRT35, KRT37, KRTAP9-9,
KSR1, LBR, LHX5, LMX1B, LOC100131298, LOC100131825, LOC79999, LORICRIN, LPCAT4, LRCH3, LSS, LTBP2, LYN, MAPK4, MBP, MED21, MED7, MFAP5, MKRN7P, MKS1, MLXIPL, MPP1, MRC2, MT1X, MTA1,
MUSK, MYH13, MYO1B, MYO5A, NARS1, NCKAP1, NDUFAF7, NFKBIB, NKX6-1, NPAS1, NPAS3, NPY2R, NTN3, OLIG2, OPRL1, OR12D2, OR2F1, OR2H1, OR2H2, OTULINL, PAFAH1B2, PCDH11X, PDXK, PGK2, PHLDA2,
PHLDB1, PIK3C2G, PIN1P1, PKP4, PLAA, PLK3, PMS2P3, PODXL2, POU1F1, POU4F3, PPP2CB, PPP2R5B, PPY2P, PRDM16, PREPL, PRKD1, PRM1, PRSS23, PSG9, PSMC2, PSME3, PVR, PYGM, PYGO1, RAB1B,
RAB2A, RAX, RBMY2FP, RECK, RFK, RFPL2, RHBDD3, RNF123, RNF2, RNPEPL1, RPL23AP7, RRS1, RUNX2, RXFP3, SARS2, SBF1, SCGB1D2, SCIN, SCNN1D, SCTR, SHANK2, SHBG, SIGMAR1, SIM1, SKP2,
SLC22A17, SLC22A4, SLC25A42, SLC26A1, SLC66A1, SLC66A3, SMG7-AS1, SNF8, SOX14, SPINT3, SSR1, SSR2, SSTR1, SSX5, SURF2, TANC2, TBX10, TBX6, TCF3, TEDAR, TEKT2, TES, TEX13B, TIMM17A, TJP2,
TLE6, TMEM121, TNP1, TP53BP1, TRAC, TRBC2, TSPAN4, TSR1, TUBA1A, TUBA3C, TUBD1, TYMS, TYW2, VCAN, VEGFC, VENTXP1, VPREB1, VWA8, WDR77, WNT1, YARS2, YBX3, ZFHX2, ZIC4, ZYX

Gene set: ELTD1 knockdown 96h HA1E
